Organism: Rattus norvegicus
Source: Enrichr library DrugMatrix
Set type: genes differentially expressed in rat or human cells and tissues after a compound
Resource: https://ntp.niehs.nih.gov/drugmatrix/

Up-regulated or higher (292):
Abhd14b, Abhd17c, Acadm, Acsm2, Acy1, Adi1, Adipor2, Adora3, Adprs, Ahcy, Aifm1, Ak3, Akr1a1, Aldh6a1, Anapc11, Anp32e, Anpep, Apcs, Apoo, Arf4, Arid2, Atp1b1, Atp1b3, Atp5f1c, Atp5f1d,
Atp5mc1, Atp5mc2, Atp5mc3, Atp5po, Atp6v1c1, Atrnl1, Banf1, Bgn, Bkgd, Bmal1, Bnip3l, Brd2, Btbd1, Bzw1, C13h1orf115, C17h6orf62-ps1, Ca2, Calml4, Cavin3, Ccdc47, Cd48, Cd63, Cdc42, Cdk11bl1, Cdkn1a,
Cert1, Chchd3, Chmp5, Cisd1, Clcn1, Clp1, Cmpk1, Coa5, Col4a1, Col4a5, Col5a1, Col6a3, Copa, Coprs, Cops9, Cox5a, Cpeb4, Cpne3, Creld2, Csad, Csde1, Cstb, Cth, Ctsd, Ctsh,
Cxxc5, Cyb5a, Cycs, Dao, Dcn, Dctn5, Ddc, Ddx6, Decr1, Degs1, Dennd5a, Dnajc9, Dpp4, Dusp2, Dusp7, Echs1, Eif5, Eln, Emc10, Epb41l5, Eps8, Esd, Etf1, Fads1, Fat1,
Fbln5, Flna, Fndc3b, Folr1, Fundc1, G6pc1, Gadd45a, Galnt2, Gclc, Gda, Glmp, Glod5, Glul, Glyatl2, Gnb1, Gpx3, Grem1, Grhpr, H1f0, Hadh, Hao2, Hexa, Hipk1, Hmga2, Hmgn1,
Hnrnpm, Hspa5, Hspa8, Igfbp3, Igfbp5, Il6st, Ing4, Isyna1, Itm2c, Kcna2, Klf9, Klk1b3, Pnp, Lman1, LOC103690178, Lrp6, Ltbp4, Maf, Maf1, Manba, Marchf6, Mcee, Mdh2, Mgp, Micos10,
Mpc1, Mpnd, Mrpl43, Mrps12, Mrps35, Mrps9, Mxd4, Ndrg1, Ndufa3, Ndufb11, Ndufb5, Ndufb8, Ndufs2, Nedd4, Nid2, Nlgn2, Nr2f2, Nrep, P4hb, Pacc1, Pah, Park7, Pcbp1, Pck1, Pcolce,
Pecr, Phb2, Pkig, Plat, Plau, Plekha1, Plpp3, Pmvk, Pnpla2, Pnrc1, Podxl, Pold4, Popdc2, Ppp1r1a, Prc1, Prdx1, Psat1, Psma1, Psmd11, Psmd2, Ptgr2, Ptpn11, Pts, Rab17, Rab29,
Rack1, Raly, Rapgef5, Rarres2, Rdh16, RGD1561181, Rhot1, Rida, Rin2, Rmnd5a, Rnasek, Rnf10, Rnf5, Rpl23, Rpl39, Rpl6, Rpp14, Rps11, Rps15, RT1-DMb, Scrn2, Sdhb, Sdhd, Serf2, Serp1,
Sf3b2, Slc17a5, Slc25a4, Slc25a52, Slc3a1, Slc4a4, Slco1a8, Snw1, Snx3, Sod1, Sparc, Spon1, Spp1, Spp2, Spred2, Ssr2, Stard7, Stat3, Stmp1, Sub1, Dst, Sumo3, Sypl1, Tagln, Tagln2,
Taldo1, Tardbp, Tbca, Tff3, Tgm2, Timm23, Tjp1, Tmem14c, Tmem222, Tmem50a, Tmlhe, Tmt1a, Tnc, Tnfsf12, Tns1, Tpm4, Trappc1, Trappc13, Tsc22d4, Tspan8, Tubb4b, Tubb5, Txnip, Ube2j2, Ube2l3,
Ubl3, Ugdh, Umod, Usp14, Usp2, Vamp2, Vdac2, Vdac3, Vegfa, Wbp2, Wdfy1, Wdr83os, Wls, Ybx1, Ywhah, Zeb1, Zfp36l1

Down-regulated or lower (308):
Fam111a, Atp5f1a, Gipc2, Acadvl, Fxyd2, Rtcb, Tmem252, LOC690109, Mettl3, Atp5mf, Mtarc2, Rtl8a, Epcam, Mapk8ip1, Irf2bpl, Naxd, Galnt11, Araf, Ncbp1, Gsta3, Katnbl1, Tmem51, Rhoa, Abcc4, Ldhb,
Cisd3, Bri3, Sdf2l1, Psmb3, Slc22a1, Srrm2, Hspa4, Cmbl, Nit1, Minpp1, Eef1b2, Arhgap27, Fbxo9, Odc1, Ctsl, Hif1a, RT1-Da, Dusp3, Ovca2, Espn, Rps10, Akr1b1, Lyz2, Atp2b1, Slc22a2,
Defb1, Slc38a3, Tyrobp, Eif4a1, Ggh, Rps17, Cubn, Snrpel1, Ccni, Rnf128, Cdhr5, Mpst, Slc22a5, Nit2, Vamp5, Rab6a, Glyr1, Kmt2b, Stx7, Agxt2, Rbp1, Alb, Upb1, Cyb5b, Jade1,
Plcg1, Suclg1, Cdv3l1, Gng13, Myh9, Egf, Rps6, Nr0b2, Pxmp4, Serping1, Clk4, Rab11a, Echdc2, Slc38a2, Hnrnpk, Slc37a4, Cryz, Pitpnb, Ankrd13c, Atp5pb, Kmt5a, Clic4, Mfn2, Kdelr1, Zfc3h1,
Urod, Oplah, Ran, Gc, Acss2, Slc6a18, Grn, Yipf1, Capn15, Nomo1, Sccpdh, Dgkg, Map4k3, Ethe1, Srsf11, S100a4, Mrpl16, Ezr, Cox7b, Swi5, Nubp1, Eif3h, Pklr, Arl6ip5, Bsg,
Alad, Smad5, Iah1, Slc22a12, Pgrmc1, Hprt1, Nedd8, Rps5, Rps19, Mrps30, Chd1l, Ak4, Eif2s1, Acox1, Dus1l, Fbl, Wsb2, Rhcg, Mrps7, Pmpca, Wdr13, Pfdn5, Gspt1, Crat, C1h11orf58,
Apoc1, Acaa1b, Pbld1, Slc3a2, Rps8, Gsta2, Lmcd1, Rpsa, Mrps5, Psmd12, Haao, Pgk1, Tmed9, Retsat, Sec31a, Sgta, Sephs2, Aspg, Lyplal1, Rad23b, Sptbn1, Snx6, Acta2, Ltap1, Sult1c2a,
Selenop, Pyroxd2, Hnrnpa1, Sar1b, Lsm5, Tst, Atp6v1h, Pdk2, Nap1l1, C5h1orf210, Ubqln1, Chchd4, Psmc2, Gclm, Ndel1, Ifrd1, Rps7-ps20, Fahd2a, Grpel1, Septin9, Aadat, Pccb, Ostf1, Nherf1, Lamp1,
Bdh2, Ldhal1, Creg1, Napa, Ibsp, Vps51, Amfr, Rpl10, Chst10, Wdr12, Hspe1, Slc6a8, Mif, Brox, Slc7a12, Cyp4a8, Ppfia4, Gdi2, Pgcka1, Slc25a10, Cd74, Eci3, Mapk6, Psma5, Abcb10,
Ip6k1, Cldn7, Rps3a, RGD1564906, Gstp1, Dnaja2, Nudt4, Tpcn1, Txndc15, Calb1, Rbm39, Luc7l2, Cyp2e1, Man2c1, Gnpnat1, Gucy1b2, LOC302085, Atp6ap2, Rbm25, PTHR1, Ivns1abp, Fbp1, Pi4ka, Hp, Kiaa1191,
Slc19a1, Cr1l, Puf60, Txndc12, Nme2, Hdac6, Mat2b, Cela1, Vmp1, Uap1l1, Rab11fip5, Cdh1, Etnk1, Pmm2, Rpl32, Sert1, Tsc22d1, Ugp2, Tacr1, Dohh, Uqcrh, Macrod1, Tln2, Acadl, Slpi,
Rpl29, Adh1c, Tprg1l, Lrp2, Ghdc, Nnt, Immt, Ces1c, Dpp7, Prodh2, Ccl6, Khk, Fam107b, Samm50, Enpep, Tpt1, Arf5, Pabir1, Tm9sf1, Rbis, Cnpy3, Apoe, G3bp2, Gstt3, Cndp1,
Perp, Ivd, Acaa2, Xylb, Hoga1, Ldhd, Rrp7a, Acads

Gene set: Doxorubicin-1 mg/kg in Saline-Rat-Kidney-5d
